Organism: Homo sapiens
Source: Harmonizome dataset CMAP Signatures of Differentially Expressed Genes for Small Molecules
Set type: small molecule perturbation
Association: gene-small molecule associations by differential expression of gene following small molecule perturbation
Measurement: gene expression by microarray

Increased expression (100):
ACSF2 ACSL4 ADAM10 AMPD1 AMPD3 AP2S1 APOM B3GAT1 BCL11B BDKRB2 BGLAP BRINP2 C1orf54 C8orf44 CD200 CD58 CES3 CHST10 CLDN1 CLDND1 COL1A1 CSTF2T CWF19L1 CYLC1 CYP3A5
DNAJA4 EGR3 EMID1 EPHA1 EPOR EXOC7 FGF13 FH FSCN3 GLDC GNG7 GNPTAB GRB10 GSTP1 HBS1L HMGA1 HOXA4 HOXC5 HTR4 ICOSLG JAK2 KANK1 KCNH2 KCNMA1 KDM4B
MAFF MAPK1IP1L MAPK8IP3 MDM2 MYBL1 MYCNOS NAA80 NAV2 NFX1 NR2E3 NUMA1 OLFML2A PAPPA2 PCNX2 PLEKHB1 PPP1R9A PRIM2 PRKACG PTBP3 PTPRN2 RAD51 RAI2 RALGAPA1 REPS1 RND1
SAA4 SCAND2P SEC23A SGCE SH3GL3 SLC25A16 SLC30A3 SLC43A1 SMAD5 SPEG SQLE STX7 SWAP70 TBX2 TFAP2C TGFBR3 TGM2 THBS3 TMEM209 TRIM2 TRIM68 TSPAN9 UPK3B VARS1 ZNF532

Decreased expression (98):
ACTR8, ALG12, ARHGEF26, ASH1L, ATAD3A, ATG14, CAPN5, CD79B, CDADC1, CLDN4, CRIP1, CUL9, CYP2J2, DENND4C, DYNC2H1, EPB41L5, EPHA4, FAM186A, FLJ22184, GABPA, GBF1, GEMIN8, GINS4, GPATCH2, GRB7,
GRWD1, GSTA4, GSTT1, GUCY1B2, H2BC11, H4C4, ID1, IFIT1, IFT140, IFT22, IL17RA, IL4R, IQSEC2, IRF2BP1, JUNB, KAT2A, KIF13B, KRT31, LGALS3BP, LZTR1, MAP1S, MAP3K6, MMP15, MRPS18C, MUC3B,
MYO1F, NACA2, NLRX1, P2RY6, PEX26, PIK3C2B, PIM2, PP14571, PTCD2, RAD54L2, RCAN3, SAMD9, SCAI, SCHIP1, SDC3, SKIL, SLC4A2, STEAP4, SUN2, TAB1, TANC2, THAP7, TICAM1, TIGD6, TIMM50,
TMEM121, TMEM62, TNS2, TPK1, TPRA1, TRIM25, TRPC4AP, TSGA10, TSPAN1, UBQLN4, UPP1, USP27X, VPS39, XAB2, XRCC3, ZBTB48, ZFP69B, ZNF205, ZNF324, ZNF652, ZNF767P, ZNF768, ZNF804A

Set: epitiostanol-4788
